# Genes Changed In The Astrocytes Of zQ175 KI Mice Vs WT At 2 Month Old GSE124846

Organism: Homo sapiens
Source: Enrichr library HDSigDB Human 2021
Set type: gene signatures collected for Huntington's disease research
Resource: https://www.hdinhd.org/

Genes (81):
TGFBR3L SLK HTT HBD PPP2R2A CHD4 DRC1 ANKRD10 TMEM119 NCKAP1L PRKCB DBN1 BCR PIK3CG CD84 MYH9 ALKBH1 LYZ ABI3 CD46 PENK KCNQ1OT1 FRRS1L PDE10A THEMIS2
KMT2A ANKRD11 SPECC1 SNHG11 HNRNPD YWHAZ INSIG1 ATAD2B TRIO TTC14 KIAA1549L ATP2B2 SPTBN1 ZC3H13 DST ATRX SLMAP CDK12 EZH2 RMRP CD53 RGS7BP PTPRC LAT2 ZNF318
RGS22 TAF1D SLCO1A2 FCRL2 FLNB MSMO1 CLK4 HBB JTB ADORA3 ST8SIA3 PRPF39 CSPP1 ABHD1 RASAL3 SNRNP48 CSF1R ZHX1 CX3CR1 MPRIP PPP1R9A DCN NKTR CLIP4 FMN2
ADORA2A MACF1 CSF3R RGS4 SPTBN2 CLK1

Study: GSE124846
